Organism: Homo sapiens
Source: Harmonizome dataset LINCS L1000 CMAP Signatures of Differentially Expressed Genes for Small Molecules
Set type: small molecule perturbation
Association: gene-small molecule associations by differential expression of gene following small molecule perturbation
Measurement: gene expression by L1000 assay

Increased expression (72):
1060P11.3, AKR1B10, AKR1C1, AKR1C2, AKR1C3, AREG, ASNS, BAG2, BAG3, BIN1, CEBPB, CFD, CLU, CREM, CRISPLD2, CTTN, CXCL8, CYP1B1, DDIT4, DKK1, DNAJB1, DUSP4, DUSP5, EREG, FOSL1,
FOSL2, G0S2, GCLC, GEM, HLA-B, HMOX1, HSPA1A, IDE, IER3, IFI6, IGFBP4, KCNJ16, KYNU, LAPTM4B, MBP, MMD, MT1F, MT1HL1, MT1X, MXRA7, NPY1R, NQO1, NTRK2, ODC1, PDGFRL,
PDP1, PHLDA2, PLAC8, PRNP, RBP4, REG3A, S100P, SAT1, SLC16A3, SLC5A6, SLC7A11, SMAD3, SRPX, TFF1, TGFA, TM4SF4, TRIM16, TSPO, TUBB2A, TXNRD1, UAP1, ZBTB18

Decreased expression (54):
- A2M (alpha-2-macroglobulin)
- ANOS1 (anosmin 1)
- ARHGEF3 (Rho guanine nucleotide exchange factor 3)
- C1orf116 (chromosome 1 open reading frame 116)
- CA1 (carbonic anhydrase 1)
- CA12 (carbonic anhydrase 12)
- CDC42EP3 (CDC42 effector protein 3)
- CEACAM1 (CEA cell adhesion molecule 1)
- CHRNA3 (cholinergic receptor nicotinic alpha 3 subunit)
- CIAO3 (cytosolic iron-sulfur assembly component 3)
- CLEC7A (C-type lectin domain containing 7A)
- CXCL13 (C-X-C motif chemokine ligand 13)
- CYP4B1 (cytochrome P450 family 4 subfamily B member 1)
- DACH1 (dachshund family transcription factor 1)
- DMD (dystrophin)
- DPYD (dihydropyrimidine dehydrogenase)
- EIF5 (eukaryotic translation initiation factor 5)
- FAR2 (fatty acyl-CoA reductase 2)
- FOLR1 (folate receptor alpha)
- HOPX (HOP homeobox)
- HOXB2 (homeobox B2)
- HPGD (15-hydroxyprostaglandin dehydrogenase)
- IARS2 (isoleucyl-tRNA synthetase 2, mitochondrial)
- NEDD9 (neural precursor cell expressed, developmentally down-regulated 9)
- NEFL (neurofilament light chain)
- NFATC3 (nuclear factor of activated T cells 3)
- NPTX2 (neuronal pentraxin 2)
- NSG1 (neuronal vesicle trafficking associated 1)
- OXA1L (OXA1L mitochondrial inner membrane insertase)
- PDGFC (platelet derived growth factor C)
- PLCXD1 (phosphatidylinositol specific phospholipase C X domain containing 1)
- POSTN (periostin)
- PRKCB (protein kinase C beta)
- PTPRO (protein tyrosine phosphatase receptor type O)
- RGCC (regulator of cell cycle)
- RSRP1 (arginine and serine rich protein 1)
- RTN2 (reticulon 2)
- SCGB1D2 (secretoglobin family 1D member 2)
- SEMA5A (semaphorin 5A)
- SEMA6A (semaphorin 6A)
- SFTPD (surfactant protein D)
- SHB (SH2 domain containing adaptor protein B)
- SLC25A6 (solute carrier family 25 member 6)
- SLC7A8 (solute carrier family 7 member 8)
- SOSTDC1 (sclerostin domain containing 1)
- SPEN (spen family transcriptional repressor)
- SULF1 (sulfatase 1)
- TCF4 (transcription factor 4)
- TFRC (transferrin receptor)
- TIMP3 (TIMP metallopeptidase inhibitor 3)
- TMSB15A (thymosin beta 15A)
- TNFSF10 (TNF superfamily member 10)
- TNS1 (tensin 1)
- TSPAN13 (tetraspanin 13)

Gene list: BRD-K10882151_BO2 (inhibits RAD51)_HT115_6.0_h_40.0_um
